PTOV1
Homo sapiens, CM4AI KOLF21J CRISPRi Gene Perturbation Atlas, Harmonizome

Up-regulated genes (243):
ABRA, ACKR1, ADAM29, AIFM2, AKAP7, AMER3, AMHR2, ANGPTL5, ANKAR, ANKRD55, AP5S1, APOBEC1, APOC2, AQP10, AQP11, ARR3, ATOH1, BAAT, BCL2L15, BEND2, BICDL1, BPIFC, BPNT1, C10orf67, C1QTNF9,
C22orf42, CAPS, CAPSL, CARD8, CCDC110, CCDC190, CCNA1, CD28, CDPF1, CEACAM16, CENPL, CFAP52, CFAP53, CFHR3, CHAD, CLEC10A, CNTF, COL6A5, COX5B, CPM, CST4, CST7, CYP1A2, CYP3A43, CYRIB,
DDI2, DEFB1, DEFB106B, DIRAS2, DMRTA1, DRAXIN, DRC7, DYNLT4, EDDM3A, EFCC1, EVI2A, EXTL1, F2, F2RL3, FAM186B, FAM220A, FAM228A, FER, FGD2, FNDC8, FNDC9, FOXA1, FOXD1, FRG1, FXYD1,
GABBR2, GAD2, GGT6, GNLY, GP2, GPR83, GRAMD1C, GSTA1, GSTA4, GSTT2B, H1-6, H3-5, HDDC3, HLX, HOPX, HS3ST4, HTR3B, IARS1, IL31RA, IL37, ITGAM, JAM2, KCNA6, KLC2, KLHDC7B,
KLHL6, LAIR1, LEUTX, LGSN, LHX5, LIMS3, LMO7, LRRC14B, LRRC32, LRRC43, LRRC52, LY6K, MAP4K5, MAS1, MDFI, MDFIC2, MINDY4B, MOGAT2, MRPL47, MS4A12, MTIF3, MYF5, MYO16, NANOGNB, NCR3,
NDST4, NEK4, NLRP5, NOLC1, NOP58, NPFF, NPIPB8, NPY2R, NR5A1, NRAP, NSG2, OASL, OPN4, OR10A4, OR10G3, OR3A1, ORMDL1, OTOP3, P2RX6, P4HA3, PAGE4, PAX7, PGC, PGM2, PGR,
PLA2G2F, PLK5, PLRG1, PLVAP, PMP2, PODNL1, POLR3F, POM121L2, POU3F3, PPDPFL, PRSS50, PSORS1C1, PTPRC, PXDC1, QNG1, RBBP8NL, RDH16, REN, RFPL2, RGS21, RNASE9, RNPS1, RPA4, RTL9, S100Z,
SAMD9L, SCAPER, SCGN, SCN3A, SELL, SEPTIN12, SERPINB2, SHOX, SLC22A14, SLC28A3, SLC2A2, SLC35G6, SLC46A3, SLC6A19, SLC9A4, SLCO1C1, SLN, SLX1B, SMCR8, SMIM40, SOST, SOWAHB, SOWAHD, SPDYE2B, SPMIP4,
SPNS2, SPTA1, SRD5A2, STPG4, STRIP2, TAS2R3, TAS2R4, TAS2R46, TCEA3, TEX12, TF, TINAG, TLR4, TMC8, TMEM80, TNFRSF13B, TNN, TPD52L1, TPH1, TPST2, TRHDE, TRIM63, TRMU, TRPC5, TRPC5OS,
TSPAN19, TSPO2, TWIST1, TXNL4A, UNC13C, VWC2L, WEE2, WFDC13, WFDC2, WNT16, YIPF7, ZAP70, ZNF121, ZNF146, ZNF579, ZNF705A, ZNF90, ZSCAN5B
